GSE166783_4_v_2_tp53_human
Homo sapiens, Harmonizome dataset RummaGEO Gene Perturbation Signatures

wt ctrl rpf material ribosome protected fragments pbs wild type hct116 vs tp53 ko ncs rpf material ribosome protected fragments neocarzinostatin (4 h) / hct116 (RummaGEO, )

Study: GSE166783
Link: https://rummageo.com/term-search?q=GSE166783
Set type: gene perturbation
Association: gene-gene perturbation associations by differential expression of genes across RNA-seq samples from NCBI GEO
Measurement: gene expression by RNA-seq

Increased expression (113):
UPP1 CAVIN3 MIA C12orf57 NAV3 DNAJB4 GSAP ICE2 ZNF813 BIRC2 IRF1 NEBL TRAF1 PHB2 KRT86 ASDURF TM4SF18 PPIAP60 ARL4C TIMM17B XDH BTG1 TNFAIP3 LRRC24 VAMP2
FPGT-TNNI3K PRICKLE1 ENO2 HIVEP2 KRT83 TFAP2A MAP1LC3B2 CYP24A1 FMC1-LUC7L2 ARL4A CCSER2 NFKBIA SERPINB5 CALB2 PDGFB CAMK2D GSTO2 WFDC3 SERF1B SOCS2 TENM3 LYRM1 ARPC1A RPL26L1 TNIK
KRT81 MYCL PTP4A1 SEC61G CLIP4 VIM RGPD5 THOC3 COL13A1 TPI1 NRG1 RELB MSX2 S100A10 PFDN4 GLYR1 MAP4K5 NR4A2 IRAK2 DDIT3 IGFBP6 PLAU RGPD1 DNER LRRFIP2
TINAGL1 GTF2A2 IER3 ANXA3 PLK2 EIF1 ARHGEF5 GTF2H2C_2 FRMD5 TGIF2-RAB5IF TNIP1 PRR5-ARHGAP8 BRK1 GSTT2B KRT85 POLR2J3 STK26 COX7B ZBED2 STXBP6 SAV1 CCL20 DACT1 S100A11 TMEM265
BIRC3 GTF2H5 OR51B5 CD83 POPDC3 LGALS1 NFKB2 H2AC7 ATOX1 CXCL8 CFAP298-TCP10L MISP3 SLC16A9

Decreased expression (360):
ABCA2, ABCC1, ABCC2, ABCE1, ACAD11, ACSL6, ACSM3, ACTG1, ACTN1, ACTN4, ADCY9, ADGRE2, ADGRE5, ADGRF1, ADGRG6, ADM, AHNAK, ALDH1L2, ALDH3A1, ALOX5, AMPD3, ANK1, ANO4, ANXA10, ANXA2,
ANXA9, AP1G2, APBB2, ARAF, ARHGAP18, ARHGAP26, ARPC4-TTLL3, ARRDC4, ASXL3, B2M, BACH2, BCORL1, BMP4, BTBD10, C3, C7orf25, CA2, CAMSAP1, CASP4, CATSPERZ, CCDC28B, CCDC68, CCDC93, CCN3, CCNF,
CD44, CELSR1, CGB2, CHEK2, CKMT1A, CKMT1B, CLDN3, CLDN4, CLDN7, CLIP2, CNKSR3, CNTN3, CNTNAP3, COCH, COL18A1, COL4A5, COL6A1, CPM, CPOX, CPVL, CTSH, CXXC4, CYP2J2, CYP4F11, CYP4F2,
DCLK1, DCTN5, DDIT4L, DEGS2, DIRAS3, DNAH2, DOLK, DOT1L, DPEP1, DPP4, DPYSL3, DSC3, DYSF, EHF, EIF3G, EIF4E3, ELFN2, ENC1, ENKD1, EP400, EPPK1, EPS8, EPS8L2, ETV7, EXO5,
F2RL1, FAM111A, FAM111B, FAM221A, FAT1, FBXO11, FCGR2A, FGD1, FGFR4, FLNA, FLNC, FN3K, FRK, FRMD4B, FRYL, FSCN2, GALNT5, GARIN5A, GBP2, GCA, GCN1, GCNT3, GFY, GGT1, GIGYF1,
GJD3, GNAI1, GNL3, GPC1, GPC3, GPR15, GPR87, GRAMD2B, GRHL3, GSG1L, GSTT2, GTSE1, H2AC11, H2BC13, H2BC14, H4C15, HAPLN3, HDAC2, HLA-DMB, HLA-DRA, HLA-E, HNF1B, HOXB8, HPCAL1, HSD17B1,
HSPG2, HSPH1, ICAM1, ID2, IER3IP1, IFI35, IL32, INAVA, IQGAP1, IRS1, ISG15, ITGA2, JAG2, KCNF1, KDSR-DT, KIF18A, KIF20A, KLK10, KLRC4-KLRK1, KRT20, KRT23, KRT7, KRTAP2-3, L3MBTL3, LAMA4,
LAMA5, LBR, LGALS3BP, LIMA1, LIME1, LIMS2, LIPG, LMNB2, LMTK3, LONRF2, LRIG1, LRP1B, LRRIQ1, LUC7L2, MAB21L4, MACC1, MAL2, MAMDC2, MAN1A1, MARCKS, MCAM, MFSD12, MIMS1, MKI67, MKX,
MLPH, MLXIP, MMP7, MNS1, MOB3B, MOXD1, MPP7, MPRIP, MSH6, MSLN, MTHFD1, MYC, MYCBP2, MYH9, MYO15B, MYO7A, MYRF, NIPBL, NOLC1, NOS1AP, NOSTRIN, NPM2, NRG4, NRIP1, NUP210,
ODAD2, OSBPL5, PALLD, PARP9, PBRM1, PBX1, PDE2A, PDE3B, PDE4B, PDLIM5, PEG10, PHGDH, PLCB2, PLCL2, PLEC, PLEKHA6, PODXL, PODXL2, POTEJ, PRKAA2, PROM1, PTGFRN, PTGS1, PTPRK, PXDN,
RASSF2, RASSF3, RBM14-RBM4, REEP2, RERG, RFTN1, RGPD3, RGPD6, RGS2, RINL, RNMT, RPS4Y1, RRBP1, S100A4, SCG2, SCML1, SDR16C5, SECTM1, SELENOP, SERINC1, SERPINE1, SERPING1, SH3TC1, SIPA1L3, SKAP1,
SLC15A1, SLC16A6, SLC19A1, SLC1A3, SLC1A5, SLC20A2, SLC22A17, SLC2A1, SLC43A3, SLC52A2, SLC7A8, SLCO4A1, SLTM, SLX1A, SMPDL3B, SNCG, SNTG2, SOX4, SQLE, SRMS, SRP72, SSTR5, ST14, SULF2, SULT1A1,
SULT1A2, SULT1A3, SULT1A4, SUN2, SUSD2, SYK, SYNE2, SYT12, TACSTD2, TAGLN, TCF7L2, TERT, TFAP2E, TFPI, TGM2, TIMP3, TLL2, TMC4, TMEM200A, TMT1A, TMT1B, TNFRSF10C, TNFRSF6B, TOMM34, TP53,
TPCN1, TRIB1, TRIM15, TRIM38, TRIM6-TRIM34, TRNP1, TSPAN14, TSPAN7, TTR, TUBB, TWIST1, UBE2H, VASH2, VCAN, VCL, WDR35, WLS, ZFP30, ZNF136, ZNF221, ZNF222, ZNF234, ZNF266, ZNF350, ZNF391,
ZNF426, ZNF440, ZNF462, ZNF485, ZNF502, ZNF566, ZNF613, ZNF615, ZNF780B, ZNF850
